LJP005 A549 24H-ruxolitinib-10
Homo sapiens, Enrichr library LINCS L1000 Chem Pert

Set type: genes differentially expressed after treatment with a drug or compound
Resource: https://clue.io/

Up-regulated or higher (39):
- ADGRG2 (adhesion G protein-coupled receptor G2)
- AHR (aryl hydrocarbon receptor)
- AQP3 (aquaporin 3 (Gill blood group))
- ATF3 (activating transcription factor 3)
- CAST (calpastatin)
- CCL20 (C-C motif chemokine ligand 20)
- CCN3 (cellular communication network factor 3)
- CTSE (cathepsin E)
- CXADR (CXADR cell adhesion molecule)
- CXCL5 (C-X-C motif chemokine ligand 5)
- DNAJC12 (DnaJ heat shock protein family (Hsp40) member C12)
- FXYD3 (FXYD domain containing ion transport regulator 3)
- GPC4 (glypican 4)
- HTATIP2 (HIV-1 Tat interactive protein 2)
- IRS2 (insulin receptor substrate 2)
- KAZN (kazrin, periplakin interacting protein)
- KRT13 (keratin 13)
- KRT19 (keratin 19)
- LCK (LCK proto-oncogene, Src family tyrosine kinase)
- MAFF (MAF bZIP transcription factor F)
- MAL (mal, T cell differentiation protein (MAL blood group))
- MYO6 (myosin VI)
- NFKB2 (nuclear factor kappa B subunit 2)
- NFKBIA (NFKB inhibitor alpha)
- NR4A2 (nuclear receptor subfamily 4 group A member 2)
- NUCB2 (nucleobindin 2)
- P3H2 (prolyl 3-hydroxylase 2)
- PRUNE2 (prune homolog 2 with BCH domain)
- PTGS2 (prostaglandin-endoperoxide synthase 2)
- RAP1GAP (RAP1 GTPase activating protein)
- RELB (RELB proto-oncogene, NF-kB subunit)
- SPOCK2 (SPARC (osteonectin), cwcv and kazal like domains proteoglycan 2)
- TACSTD2 (tumor associated calcium signal transducer 2)
- TCIM (transcriptional and immune response regulator)
- TFF1 (trefoil factor 1)
- TIAM1 (TIAM Rac1 associated GEF 1)
- TNFAIP3 (TNF alpha induced protein 3)
- TSC22D3 (TSC22 domain family member 3)
- VCAM1 (vascular cell adhesion molecule 1)

Down-regulated or lower (55):
- ACTA2 (actin alpha 2, smooth muscle)
- ACTG2 (actin gamma 2, smooth muscle)
- CALD1 (caldesmon 1)
- CEBPD (CCAAT enhancer binding protein delta)
- CIRBP (cold inducible RNA binding protein)
- COL18A1 (collagen type XVIII alpha 1 chain)
- COL1A1 (collagen type I alpha 1 chain)
- COL3A1 (collagen type III alpha 1 chain)
- COL4A1 (collagen type IV alpha 1 chain)
- COL4A2 (collagen type IV alpha 2 chain)
- COL5A1 (collagen type V alpha 1 chain)
- COL6A3 (collagen type VI alpha 3 chain)
- COL9A3 (collagen type IX alpha 3 chain)
- CRIM1 (cysteine rich transmembrane BMP regulator 1)
- DNM1 (dynamin 1)
- EFEMP1 (EGF-like fibulin extracellular matrix protein 1)
- ENC1 (ectodermal-neural cortex 1)
- EPAS1 (endothelial PAS domain protein 1)
- EPHB2 (EPH receptor B2)
- FABP1 (fatty acid binding protein 1)
- FAM171A1 (family with sequence similarity 171 member A1)
- FERMT2 (FERM domain containing kindlin 2)
- FLNB (filamin B)
- FN1 (fibronectin 1)
- GATA6 (GATA binding protein 6)
- HLA-DRA (major histocompatibility complex, class II, DR alpha)
- HMOX1 (heme oxygenase 1)
- IDH2 (isocitrate dehydrogenase (NADP(+)) 2)
- IGFBP5 (insulin like growth factor binding protein 5)
- IGFBP7 (insulin like growth factor binding protein 7)
- IL6ST (interleukin 6 cytokine family signal transducer)
- ITGA6 (integrin subunit alpha 6)
- JCHAIN (joining chain of multimeric IgA and IgM)
- LYZ (lysozyme)
- MACF1 (microtubule actin crosslinking factor 1)
- MICAL2 (microtubule associated monooxygenase, calponin and LIM domain containing 2)
- MLXIP (MLX interacting protein)
- MYLK (myosin light chain kinase)
- NBEA (neurobeachin)
- NR2F2 (nuclear receptor subfamily 2 group F member 2)
- NRP1 (neuropilin 1)
- PDGFRA (platelet derived growth factor receptor alpha)
- PMP22 (peripheral myelin protein 22)
- POSTN (periostin)
- SERPINE1 (serpin family E member 1)
- SERPING1 (serpin family G member 1)
- SFRP1 (secreted frizzled related protein 1)
- SH3BP4 (SH3 domain binding protein 4)
- SLC26A3 (solute carrier family 26 member 3)
- STAT3 (signal transducer and activator of transcription 3)
- TAGLN (transgelin)
- TGFB1I1 (transforming growth factor beta 1 induced transcript 1)
- THBS1 (thrombospondin 1)
- TPM1 (tropomyosin 1)
- VTCN1 (V-set domain containing T cell activation inhibitor 1)
